Organism: Mus musculus
Source: Enrichr library TF Perturbations Followed by Expression
Set type: genes differentially expressed after knockdown, knockout, mutation or overexpression of the named gene
Resource: http://www.ncbi.nlm.nih.gov/geo/

Up-regulated or higher (322):
Aadac, Ccr9, Acp5, Adam8, Adcyap1, Adgre1, Adora1, Adora3, Adtrp, Agr2, Ahnak2, Ahsp, Prg3, Alox15, Alox5, Alox5ap, Angptl1, Apobr, Aqp3, Aqp9, Areg, Arg1, Arg2, Arpp21, Asb11,
Atp6v0d2, Aurkb, B3gnt7, Batf3, Bcan, Bcl2l15, Birc5, Bst1, C1qa, C1qc, C2, C3, C3ar1, C4b, C6, Cacna1f, Calcr, Capn9, Ccdc88b, Ccl11, Ccl17, Ccl22, Ccl24, Ccl3, Ccl7,
Ccl8, Ccr1, Ccr2, Ccr3, Ccr5, Cd14, Cd200r1, Cd274, Cd300lb, Cd300ld, Cd300lf, Cd5l, Cd68, Cd8a, Cd8b1, Cdca8, Celsr1, Cfi, Cfp, Ch25h, Chst13, Chst4, Cideb, Ciita, CKMT1A,
CLCA3P, Cldn2, Cldn4, Clec10a, Clec5a, Clec7a, Clu, Col6a5, Corin, Cotl1, Crybg1, CSF2RBP1, Cst7, Cst9, Ctsk, Ctsl, Ctsw, Cxcl1, Cxcl10, Cxcl13, Cxcl2, Cxcl3, Cxcl5, Cxcr3, Cxcr6,
Cybb, Cybrd1, Cyth4, Dclk1, Dcstamp, Ddx4, Dlgap5, Dnase1l3, Dntt, Dok2, Duox1, Duoxa1, Dynlt5, Egr2, Emilin2, Epx, Evi2b, F10, F5, F7, Fbp1, Fcer1g, Fcgbp, Fcgr2b, Fcgr4,
Fetub, Ffar2, Fgr, Fhad1, Folr2, Foxa3, Fpr1, Fxyd4, Gata1, Gatm, Gbp6, Gdpd2, Gfi1, Gfi1b, Gja3, Gpnmb, Gpr35, Gpr65, Gpr68, Gpx6, Greb1l, Guca2a, GVINP1, Gzma, Gzmb,
Hcls1, Il13, Il13ra2, Il1r2, Il1rl1, Il1rn, Il2rb, Il31ra, Il33, Il4, Il6, Irf7, Isg15, Itgae, Itgax, Itgb2, Itln1, Ivl, Jchain, Kcnn4, Kif18b, Kif22, Klk10, Klrg1, Kng1,
Lcn2, Lcp2, Ldhc, Lemd1, LILRB1, Lilrb4a, Lin28a, Lpxn, Lrrn4, Lrcol1, Ltc4s, Lypd6b, Malt1, Mapkapk3, Mgam, Misp, Mlana, Mmp12, Moxd1, Mpzl2, Mpzl3, Msr1, Muc5ac, Muc5b, Mucl1,
Mybpc2, Mybph, Myo1f, Myo1g, Naaladl1, Ncf1, Ncf2, Ncf4, Nckap1l, Ncr1, Nfil3, Nfkbie, Nkg7, Nlrc5, Nsg2, Nuf2, Oas2, Oas3, Oasl2, Ocstamp, Olr1, Orm1, Orm2, P2rx1, P2ry13,
Padi2, Padi4, Pbk, Pdcd1, Pdcd1lg2, Pglyrp1, Pigr, Pkhd1, Pkib, Pla2g4c, Pla2g5, Pla2g7, Pld4, Polr2k, Polr3gl, Prg2, Prg4, Prmt8, Prnd, Prss16, Prtn3, Psmb9, Pstpip1, Ptcra, Ptgds,
Rab44, Rag1, Rasd2, Retnlb, Rgs1, Rimkla, Ros1, Rprm, Rragd, S100a4, Saa1, Saa2, SAA3P, Sash3, Scin, Sdf2l1, Selp, Selplg, Sema4a, Sla, Septin3, Serpina11, Serpinb2, Sfn, Spp1,
SIGLEC5, Slamf7, Slamf8, Slamf9, Slc15a3, Slc16a6, Slc23a3, Gda, Slc26a4, Slc2a2, Slc30a2, Slc5a1, Slc5a9, Slc7a2, Slc7a8, Slpi, Spc24, Spi1, Spink5, Spo11, Sprr1a, Stac2, Syn1, Tbata, Tbxas1,
Me1, Tfec, Tff2, Thbs4, Thy1, Tifab, Timd4, Timp1, Tk1, Tm4sf5, Tmed6, Tmem213, Tnfaip8l2, Tnfrsf18, Tnfrsf9, Tnfsf9, Trim29, Tyrobp, Ube2c, Uhrf1, Upb1, Zbp1

Down-regulated or lower (116):
Grp, Abca5, Ace2, Acoxl, Acta1, Adamts20, Adipoq, Agtr2, Amy1, Ankrd34b, Apela, Arhgap20, Asgr1, Bbof1, Bex2, Ccdc3, Cckar, Cldn8, Clec12b, Crlf1, Cth, Cthrc1, Dhtkd1, Dnaaf11, Efcab7,
Enkur, Entpd3, Fabp1, Fam184a, Fgfbp1, Fmo3, Foxa2, Ftx, Gdpd3, Glb1l3, Glmn, Grem2, Grhl1, Gsta1, Gsta2, Gsta3, Gstz1, Hamp, Hmgcll1, Igfbp2, Iqcg, Iyd, Kcnc2, Krtap17-1, Lrrn3,
Lrtm2, Macc1, Cblif, Mkrn3, Myh1, Myh2, Myh7, Myl1, Mylpf, Myo16, Myot, Nap1l5, Ndnf, Nnat, Nphs2, Nxph3, Pcdh17, Pcdhb9, Pgbd5, Pgc, Plce1, Plekhg4, Pm20d1, Pnliprp1, Ppp1r1a,
Ppp1r3e, Ppp2r2b, Prdm8, Prkag3, Prss22, Pvalb, Rassf9, Rbm46, Rcan2, Rgs17, Sema4f, Serpina7, Slc16a11, Slc17a2, Slc35d3, Slc35f3, Slc4a5, Slc5a8, Slco5a1, Smarca1, Snap25, Snx31, Spink4, Sstr2, SULT1D1P,
Tafa1, Tex15, Tmem121b, Tmem59l, Tmigd1, Tnnc2, Tnnt3, Unc5d, Unc80, Vip, Wif1, Wnk3, Wnt10b, Ythdc2, Zfp57, Zmat4

Gene set: FOXA2 KO MOUSE GSE19204 CREEDSID GENE 2166
Study: GSE19204
